# Lopinavir_NCI-H1792

Organism: Homo sapiens
Source: Harmonizome dataset Tahoe Therapeutics Tahoe 100M Perturbation Atlas
Set type: drug perturbation
Association: gene-drug perturbation associations by differential expression of gene following drug perturbation
Measurement: gene expression by RNA-seq

Lopinavir perturbation in NCI-H1792 cell line (Tahoe Therapeutics)

Increased expression (100):
AKAP12, CXCL8, SMAD3, ARHGAP5, ITGA2, FN1, HSPA5, SOD2, TMSB10, HMGA2, FAM20C, MAP4K4, LOX, CTNND1, DSCAM, CDH13, NEDD4L, HIVEP2, USP34, PITPNC1, MYH9, AKAP13, SLC5A3, MACF1, PPFIBP1,
GFPT2, AHNAK, BACE2, RAI14, RERE, CD44, PALM2AKAP2, OS9, SCD, EGFR, ESYT2, MINDY2, VIM, PYGL, TMTC2, ANGPTL4, P4HA1, ENO1, HIPK2, CAMK1D, ATP2B4, ANTXR2, STC1, SRGAP1, SEMA4B,
IRAK2, HERC4, HDLBP, TPT1, NAV2, TFPI2, TRIO, ITPR1, MIB1, KDM3A, GLCCI1, PJA2, TMSB4X, PGK1, ANKRD36, SIPA1L1, FMNL2, DOCK5, GAPDH, RBMS3, PDGFA, SEPTIN2, TM4SF1, KDM2A, MYO9A,
EXT1, NGLY1, IGF1R, LRRFIP1, LHFPL2, CPNE1, ATP13A3, P4HA2, ADD3, SEPTIN9, LAMC1, FLNB, EIF1, HDAC9, FBN1, GOLGA3, NTN4, RPL32, SSH2, BMAL2, CANX, PICALM, ECE1, SUN1, OXSR1

Decreased expression (100):
- PCBP2 (poly(rC) binding protein 2)
- P4HB (prolyl 4-hydroxylase subunit beta)
- FTH1 (ferritin heavy chain 1)
- IGFBP3 (insulin like growth factor binding protein 3)
- NDRG1 (N-myc downstream regulated 1)
- GPC6 (glypican 6)
- PDE4D (phosphodiesterase 4D)
- GPRC5A (G protein-coupled receptor class C group 5 member A)
- FNDC3B (fibronectin type III domain containing 3B)
- DDIT3 (DNA damage inducible transcript 3)
- EDIL3 (EGF like and discoidin domains 3)
- POTEF (POTE ankyrin domain family member F)
- RBPJ (recombination signal binding protein for immunoglobulin kappa J region)
- CCNL1 (cyclin L1)
- NAMPT (nicotinamide phosphoribosyltransferase)
- HMGA1 (high mobility group AT-hook 1)
- EGR1 (early growth response 1)
- NFKBIZ (NFKB inhibitor zeta)
- PDIA3 (protein disulfide isomerase family A member 3)
- YBX1 (Y-box binding protein 1)
- PHLDA1 (pleckstrin homology like domain family A member 1)
- PARP8 (poly(ADP-ribose) polymerase family member 8)
- HSP90AB1 (heat shock protein 90 alpha family class B member 1)
- PTGS2 (prostaglandin-endoperoxide synthase 2)
- ARF4 (ARF GTPase 4)
- ZNF292 (zinc finger protein 292)
- FHIP1A (FHF complex subunit HOOK interacting protein 1A)
- HNRNPC (heterogeneous nuclear ribonucleoprotein C)
- PNPT1 (polyribonucleotide nucleotidyltransferase 1)
- TBK1 (TANK binding kinase 1)
- HELZ (helicase with zinc finger)
- CDH2 (cadherin 2)
- DPYD (dihydropyrimidine dehydrogenase)
- TENT5A (terminal nucleotidyltransferase 5A)
- GNGT1 (G protein subunit gamma transducin 1)
- HSP90B1 (heat shock protein 90 beta family member 1)
- ERO1A (endoplasmic reticulum oxidoreductase 1 alpha)
- FAM13A (family with sequence similarity 13 member A)
- TBC1D5 (TBC1 domain family member 5)
- STAT1 (signal transducer and activator of transcription 1)
- SLC38A1 (solute carrier family 38 member 1)
- ITGB1 (integrin subunit beta 1)
- WDPCP (WD repeat containing planar cell polarity effector)
- MX1 (MX dynamin like GTPase 1)
- BCLAF1 (BCL2 associated transcription factor 1)
- RBM39 (RNA binding motif protein 39)
- SLC7A5 (solute carrier family 7 member 5)
- KCMF1 (potassium channel modulatory factor 1)
- TAPBP (TAP binding protein)
- FUT8 (fucosyltransferase 8)
- RSRC2 (arginine and serine rich coiled-coil 2)
- TBC1D15 (TBC1 domain family member 15)
- BLZF1 (basic leucine zipper nuclear factor 1)
- TPM3 (tropomyosin 3)
- SHB (SH2 domain containing adaptor protein B)
- UGCG (UDP-glucose ceramide glucosyltransferase)
- WSB1 (WD repeat and SOCS box containing 1)
- TNNC1 (troponin C1, slow skeletal and cardiac type)
- CDK2AP2 (cyclin dependent kinase 2 associated protein 2)
- METTL15 (methyltransferase 15, mitochondrial 12S rRNA N4-cytidine)
- FOSB (FosB proto-oncogene, AP-1 transcription factor subunit)
- KLHL15 (kelch like family member 15)
- NRG1 (neuregulin 1)
- ANXA1 (annexin A1)
- IFI44L (interferon induced protein 44 like)
- TOP2A (DNA topoisomerase II alpha)
- GCLC (glutamate-cysteine ligase catalytic subunit)
- GTF2B (general transcription factor IIB)
- BRD2 (bromodomain containing 2)
- INTS1 (integrator complex subunit 1)
- NBAS (NBAS subunit of NRZ tethering complex)
- RNASEH2A (ribonuclease H2 subunit A)
- HNRNPA1 (heterogeneous nuclear ribonucleoprotein A1)
- PTEN (phosphatase and tensin homolog)
- PHF21A (PHD finger protein 21A)
- CNOT1 (CCR4-NOT transcription complex subunit 1)
- MIDEAS (mitotic deacetylase associated SANT domain protein)
- APLP2 (amyloid beta precursor like protein 2)
- HUWE1 (HECT, UBA and WWE domain containing E3 ubiquitin protein ligase 1)
- ANXA5 (annexin A5)
- NUP58 (nucleoporin 58)
- TXNRD1 (thioredoxin reductase 1)
- FOS (Fos proto-oncogene, AP-1 transcription factor subunit)
- ADAM9 (ADAM metallopeptidase domain 9)
- MIS18BP1 (MIS18 binding protein 1)
- NCOA7 (nuclear receptor coactivator 7)
- FBXO32 (F-box protein 32)
- GLS2 (glutaminase 2)
- AP3S1 (adaptor related protein complex 3 subunit sigma 1)
- PNN (pinin, desmosome associated protein)
- RPS6 (ribosomal protein S6)
- CENPF (centromere protein F)
- SYAP1 (synapse associated protein 1)
- TRIM25 (tripartite motif containing 25)
- COG5 (component of oligomeric golgi complex 5)
- LRP1B (LDL receptor related protein 1B)
- FOSL1 (FOS like 1, AP-1 transcription factor subunit)
- SAP30BP (SAP30 binding protein)
- ZFP36L1 (ZFP36 like 1 zinc finger CCCH-type)
- MEF2D (myocyte enhancer factor 2D)
